Organism: Homo sapiens
Source: Harmonizome dataset LINCS L1000 CMAP CRISPR Knockout Consensus Signatures
Set type: gene perturbation
Association: gene-gene associations by differential expression of gene A following perturbation of gene B
Measurement: gene expression by L1000 assay

Increased expression (249):
IFI27, DLK1, SERPINA1, HSPB1, C1QA, TM4SF1, DKK1, DHRS2, XIC, IFITM1, PEG3, IFI44L, ISG15, TCTA, MYBPC1, GBP2, MXRA7, IFIT3, BST2, RHOBTB3, C1QB, GABRP, IL32, LGALS3BP, CHIC2,
KRT18, CXCL13, IFIT1, MAGEA3, GNAS, GCH1, FABP5, HPGD, XAF1, OASL, HOPX, DSP, IFI35, ECM1, TAGLN2, DYNLL1, TIMM17B, SELENOP, S100P, PDZD2, ISG20, S100A10, LCP1, RHOC, MSX1,
ACSL5, ATF3, C1S, ADM, AGR2, FXYD3, SIRT3, CD59, PLS3, DMD, QPRT, TENT5A, ALDH1A1, LAMA2, TNNC1, AP1S1, MAGEA12, IKBKE, NUPR1, TMEM14A, CXCL10, RAB9A, ISLR, HSD17B2, SERPING1,
TSPAN13, KLF6, MVP, LPIN1, TAX1BP3, RABAC1, HSPB8, EMP1, GRIA2, OAS1, RRAS, ETFB, ID3, CLTB, WEE1, SLC26A3, KRT5, OAS2, PAM, PDLIM2, CXCL14, ETHE1, PLIN2, TIMP1, IFI44,
HEPH, EGR2, LY6E, IFITM3, VPS72, TMEM100, POLR2D, MX1, BSG, TCIM, SPINK2, ABCA8, PPIC, JAM2, PSMD10, ARHGEF3, JAM3, GBP1, EFNA1, APOA1, PHLDA1, SOWAHC, HERC6, SPINK1, VSIG4,
RSAD2, CGA, RGS2, IFIT2, ELOB, AKR1B10, PIGP, PEG10, DIO2, PTGIS, SERPINA3, NR1D2, RELB, ADRA2A, SLN, DDA1, CHP1, ADH1B, TGFB1, PAX6, IL13RA2, LAMB1, PARP12, WASL, MCL1,
MOXD1, HILPDA, SAT1, TUBB2B, GABARAPL2, HMOX2, GRK5, MMP7, TPBG, CD70, PIM1, FBLN5, TGFBR3, CHGB, MAGEA1, TFF1, SGCE, CD163, JMJD6, NR1H3, GPC3, ABHD4, CIAO2B, SMAD5, OPTN,
PGC, OLFML3, GPNMB, FGF13, CDKN2A, MKNK1, CLIC3, PRMT1, RTP4, PSMB3, F3, PRR5, IFI6, CDC42EP4, SV2C, MT1E, NT5C3A, KRT17, FILIP1L, DNAJC12, CD320, MT2A, LTF, REEP1, BAMBI,
JUNB, LGALS13, RALA, SERPINA5, AKR1C3, HEY1, CRYAB, JPT1, ACTB, TSPAN8, USP18, F2RL1, MMP19, KLF4, SCARB2, CTSB, CTSE, IRF1, TCEAL9, XBP1, SNAI2, LHFPL2, PSMD8, BTG3, VAMP5,
MAP1LC3B, PDGFRA, SRPX, MFAP2, PALLD, SLC67A1, TFF2, MEG3, DST, PMP22, EDNRA, SDC2, SRC, TUBB2A, TNNT1, FGF9, TTR, NPY1R, RAB5C, RBM34, APOB, MTMR11, TSC22D1, UBE2S

Decreased expression (250):
RPS4Y1 IPO13 LCN2 EIF1AY TSPYL5 PRPF4 ZBTB18 KDM5D HBB EPHB2 TFPI2 ASRGL1 ALDH2 FXYD2 WFDC2 DEGS1 FADS1 SLCO4C1 CNPY3 HBD MNDA CA2 SERPINB4 CXCL5 CHAC1
RNASE2 H2AZ2 CSGALNACT1 OXA1L KCNJ15 NCOA3 PRG2 CCR2 MS4A3 MPO ZNF423 BCAT2 BCL11A DDAH1 MUC4 IARS2 GOLT1B DFFB PCCB ACP3 MYB LTBP2 IDH2 SKIC2 PF4
NVL COL9A2 VANGL1 DDX3Y S100A12 RTN3 ATXN10 SERPINB3 SLC4A4 NMU LRP8 ERBB3 E2F8 CST6 ELANE COL18A1 STEAP1 NETO2 APMAP FAM149A NQO2 MNS1 FGFR1 KPNA6 HAL
CSF3R ADGRG6 CLEC11A SUPT16H ABCC4 ARG1 HOMER2 DHDDS XK APBA2 ST3GAL6 WDR7 ITGA4 EPHA4 RGS5 MSLN CXCL1 AKAP8 ECT2 ITGB3 HCRT RRM2 TBL1XR1 CRISP3 PLN
AZU1 SLC3A1 LRRC8B G0S2 ZNF274 PIK3CB CLGN GREM1 VCAN S100A8 STAG3 RETN UCHL1 NCAPG2 AHSP IL7R ZNF544 NUDT15 PHF20 SFPQ SRRM1 SERINC5 FECH LRP2 TM7SF2
HMGCS1 FCGR2B LY75 LRRC47 CTBP2 GALNT14 ARHGAP32 CD46 EHHADH CD40 CYP1B1 FBXO28 DDX21 PECR NACC2 CYP4F3 CR2 SLC17A3 LEPR DNTT INTS1 CYP26B1 SRGN HDAC4 EREG
NEO1 OLFM4 GRB14 NUP107 RAPSN SLC38A2 NCAPG CALM3 ADO TOR1A ALDH8A1 FHOD3 TBC1D31 BANK1 RXRA ARID1A LRRFIP1 SPCS3 LORICRIN CSPG4 KIF23 PKD2 EIF3L ZHX2 SIRPA
ARNT2 FASN IRAK3 THSD4 SLC31A1 CDH6 RARRES1 PRTN3 NOTCH3 SALL1 GLB1L2 SQOR DHTKD1 MTFR1 FANCI DVL1 MCM6 AZIN1 MFN2 HSD17B4 CMPK1 WDR3 QPCT CCKBR MTARC1
KCNN2 RNASE6 SPINT2 CDC42BPB TMEM63A ALCAM DHCR24 ATP6V0A4 GNPTAB PGLYRP1 PPP1R1A MKI67 STARD7 VTCN1 FEN1 ELOVL5 PATZ1 KCTD12 PSMD5 BPI ARHGEF4 AGL CCL17 KLK3 CC2D2B
FBXW2 SPC25 FAM111A DPYS SHCBP1 CEACAM8 HELLS DSC1 RBM47 PTPRK TARDBP GALC OVGP1 QKI CRYM FOLH1B KYNU KLK7 CLEC4A DEFA4 CCNL2 CDK11A ARHGAP22 MBNL1 PAPPA

Gene set: EHMT2
euchromatic histone-lysine N-methyltransferase 2. This gene is located in a gene cluster within the human major histocompatibility complex class III region on chromosome 6. This gene was thought to be two different genes, NG36 and G9a, adjacent to each other but recent publications show that there is only a single gene at this locus. The encoded protein is a histone methyltransferase, which may be involved in repression of transcription. Alternative splicing results in multiple transcript variants. [provided by RefSeq, Jan 2014] (NCBI Entrez Gene Database, 10919)
Link: https://ncbi.nlm.nih.gov/gene/10919
